Gene set: Temuterkib_LS 180
Species: Homo sapiens
Database: Harmonizome dataset Tahoe Therapeutics Tahoe 100M Perturbation Atlas
Description: Temuterkib perturbation in LS 180 cell line (Tahoe Therapeutics)
Set type: drug perturbation
Association: gene-drug perturbation associations by differential expression of gene following drug perturbation
Measurement: gene expression by RNA-seq

Increased expression (100):
- SLC12A2 (solute carrier family 12 member 2)
- FAT1 (FAT atypical cadherin 1)
- HSP90AA1 (heat shock protein 90 alpha family class A member 1)
- HSP90B1 (heat shock protein 90 beta family member 1)
- HSPA8 (heat shock protein family A (Hsp70) member 8)
- EXT1 (exostosin glycosyltransferase 1)
- VEGFA (vascular endothelial growth factor A)
- NEBL (nebulette)
- LMO7 (LIM domain 7)
- DSPP (dentin sialophosphoprotein)
- HNRNPA2B1 (heterogeneous nuclear ribonucleoprotein A2/B1)
- LDHA (lactate dehydrogenase A)
- PARD3B (par-3 family cell polarity regulator beta)
- KRT8 (keratin 8)
- HSP90AB1 (heat shock protein 90 alpha family class B member 1)
- ASPH (aspartate beta-hydroxylase)
- AFF1 (ALF transcription elongation factor 1)
- SPTBN1 (spectrin beta, non-erythrocytic 1)
- PPP1R15A (protein phosphatase 1 regulatory subunit 15A)
- EIF3A (eukaryotic translation initiation factor 3 subunit A)
- PDE4D (phosphodiesterase 4D)
- GMDS (GDP-mannose 4,6-dehydratase)
- TPM3 (tropomyosin 3)
- CRIM1 (cysteine rich transmembrane BMP regulator 1)
- TMSB4X (thymosin beta 4 X-linked)
- DYNC1H1 (dynein cytoplasmic 1 heavy chain 1)
- GBE1 (1,4-alpha-glucan branching enzyme 1)
- AHNAK (AHNAK nucleoprotein)
- SMYD3 (SET and MYND domain containing 3)
- MARCHF3 (membrane associated ring-CH-type finger 3)
- PTPRK (protein tyrosine phosphatase receptor type K)
- SPTAN1 (spectrin alpha, non-erythrocytic 1)
- HIVEP2 (HIVEP zinc finger 2)
- UNC13B (unc-13 homolog B)
- GOLGB1 (golgin B1)
- SYNE2 (spectrin repeat containing nuclear envelope protein 2)
- TGFBR3 (transforming growth factor beta receptor 3)
- CALR (calreticulin)
- AGAP1 (ArfGAP with GTPase domain, ankyrin repeat and PH domain 1)
- SAMD4A (sterile alpha motif domain containing 4A)
- ZSWIM6 (zinc finger SWIM-type containing 6)
- TRAPPC9 (trafficking protein particle complex subunit 9)
- ATXN1 (ataxin 1)
- EEF1A1 (eukaryotic translation elongation factor 1 alpha 1)
- FHIT (fragile histidine triad diadenosine triphosphatase)
- HNRNPA1 (heterogeneous nuclear ribonucleoprotein A1)
- GAREM1 (GRB2 associated regulator of MAPK1 subtype 1)
- LPP (LIM domain containing preferred translocation partner in lipoma)
- NAB1 (NGFI-A binding protein 1)
- CEMIP (cell migration inducing hyaluronidase 1)
- EIF4G1 (eukaryotic translation initiation factor 4 gamma 1)
- CANX (calnexin)
- RAD51B (RAD51 paralog B)
- DNAJA1 (DnaJ heat shock protein family (Hsp40) member A1)
- PDZD8 (PDZ domain containing 8)
- EGFR (epidermal growth factor receptor)
- IMMP2L (inner mitochondrial membrane peptidase subunit 2)
- WHRN (whirlin)
- PPP3CA (protein phosphatase 3 catalytic subunit alpha)
- CRY1 (cryptochrome circadian regulator 1)
- EIF4B (eukaryotic translation initiation factor 4B)
- EPB41L2 (erythrocyte membrane protein band 4.1 like 2)
- ADGRV1 (adhesion G protein-coupled receptor V1)
- RPL4 (ribosomal protein L4)
- SIK3 (SIK family kinase 3)
- RPL3 (ribosomal protein L3)
- AKAP13 (A-kinase anchoring protein 13)
- CCSER1 (coiled-coil serine rich protein 1)
- EXOC4 (exocyst complex component 4)
- SQSTM1 (sequestosome 1)
- CLCN3 (Cl-/H+ antiporter 3)
- CADPS2 (calcium dependent secretion activator 2)
- WNK1 (WNK lysine deficient protein kinase 1)
- MBNL1 (muscleblind like splicing regulator 1)
- DST (dystonin)
- INTS6 (integrator complex subunit 6)
- EEF1G (eukaryotic translation elongation factor 1 gamma)
- APLP2 (amyloid beta precursor like protein 2)
- WWOX (WW domain containing oxidoreductase)
- PTPRG (protein tyrosine phosphatase receptor type G)
- ONECUT3 (one cut homeobox 3)
- DNAJC5 (DnaJ heat shock protein family (Hsp40) member C5)
- SEL1L (SEL1L adaptor subunit of SYVN1 ubiquitin ligase)
- IQGAP1 (IQ motif containing GTPase activating protein 1)
- EIF4A2 (eukaryotic translation initiation factor 4A2)
- CEMIP2 (cell migration inducing hyaluronidase 2)
- TMED2 (transmembrane p24 trafficking protein 2)
- RRM2 (ribonucleotide reductase regulatory subunit M2)
- LURAP1L (leucine rich adaptor protein 1 like)
- NPM1 (nucleophosmin 1)
- MYCBP2 (MYC binding protein 2)
- SLC9D1 (solute carrier family 9 member D1)
- SEPTIN9 (septin 9)
- MUC13 (mucin 13, cell surface associated)
- FOXP1 (forkhead box P1)
- PLEC (plectin)
- MYL6 (myosin light chain 6)
- HYOU1 (hypoxia up-regulated 1)
- SLC1A1 (solute carrier family 1 member 1)
- ARHGAP42 (Rho GTPase activating protein 42)

Decreased expression (100):
GAPDH PTMA TMSB10 HSPA5 MUC6 PABPC1 NPSR1 ANXA2 TPT1 ITGA6 MUC5AC S100A6 RPL35A RBPJ SLC7A11 NDRG1 CD55 HMGA1 RPS6 GDF15 MDM2 TXNIP NCOR1 GPRC5A PNISR
RPLP1 AREG TNS4 ACTG1 PHLDA1 S100P RAB1A RPS23 RNF145 WDR45B FTH1 RPL8 P4HA1 CALB1 MED13L SERPINB1 FLNB RPLP0 RPS24 LOC112694756 SETD5 PKM PPP2R2A RPL34 ESYT2
GNAS H1-0 PRSS3 RPL11 EIF1 ATP5F1B RPS25 GCC2 TFF3 S100A10 MUC17 RAP1B PERP ATP1B1 TNFRSF10B EPCAM KDM3A ACTN4 RAB3GAP1 ZFAND3 PGK1 DDIT4 NALF1 CCNI RNF43
GREB1L PIGR IER3 RPL32 TAF1D RPL9 RPL12 SCD GARS1 WAC FAM13A AGR2 ITGB4 IGFBP4 ANKRD11 RBM39 RPS8 USP3 EREG RPS11 RPLP2 RPS21 IARS1 GPHN RRBP1
